Organism: Homo sapiens
Source: Harmonizome dataset CMAP Signatures of Differentially Expressed Genes for Small Molecules
Set type: small molecule perturbation
Association: gene-small molecule associations by differential expression of gene following small molecule perturbation
Measurement: gene expression by microarray

Increased expression (99):
UBE3A, TRIM49, MRPS12, VPS45, LY6D, MYO1E, PLXNC1, RRBP1, ARHGAP1, MTSS2, NAG18, CFAP45, CD22, CTDSPL, ZFYVE16, SEZ6L2, FBXW10B, CLMN, PLA2G3, BMPR2, H3C11, BCL9, TCF3, TXNRD2, PLIN2,
SNX13, SLC22A7, LMOD1, ZNF471, TFPI, C4BPB, H3C8, DRICH1, EPN2, MAML3, GABRP, H2AX, NEUROD4, SLC35C1, IL2, TMEM212, NF2, KRTAP2-4, STMN4, MAGOH2P, EFNA5, PDE4D, PLCB1, FLJ11292, ST3GAL4,
TUBB2A, RASGRP2, TUBG2, ANK2, NFKBIB, DRD5, SYT5, AQP9, ADAM12, SMARCA2, RANBP1, PGLYRP4, RAMP1, BIN1, CD79A, NFATC1, CYP3A43, ESR1, SLC16A6, TCN1, SLC15A1, SLAMF8, RBPMS, IGHG1, LTBP2,
TNK1, FCAR, ZNF639, PTCRA, DOC2B, GABRR2, FOXG1, KIT, TTC38, AGAP2, GNG12, CCN3, FBXO4, SLAMF7, OGT, SEMA6B, IDS, ALB, PDK4, MAGI2, PGAM2, DNASE2B, CNGB3, PNPLA3

Decreased expression (99):
ACO1, AHR, ANKFY1, AP5S1, APBB1IP, ASB7, BPHL, C21orf91, CAPN1, CARF, CCDC106, CCDC6, CLCN2, CLEC2D, CPSF4, DBR1, DKK2, DNAJA4, DNAJB2, DNM3, DNMT3B, DYNC2H1, EFNA3, EGR2, ELMO3,
EML4, ERN2, FAM50B, FHIP2B, FKBPL, G6PD, GALE, GIT1, GK3, GNG7, HRH2, HROB, ICAM5, INF2, IRS1, KLHL21, LIMD2, LMAN1, LRFN4, MACIR, MANSC1, MDM4, MED9, MICAL3, MOCS3,
MSANTD2, MYBL1, NCKAP1L, NLK, NR1H3, OR7E47P, PAFAH1B2, PCBP4, PLCD1, PMFBP1, PRKCZ, PRSS53, R3HCC1L, RAB33A, RGS13, SCAMP5, SENP7, SETD1A, SHPK, SIGIRR, SLC25A10, SLC25A23, SLC9A1, SNX16, STK16,
TCTA, TCTN2, TEP1, TERT, TESMIN, TIAM2, TMEM267, TNFRSF10D, TNFRSF14, TNFSF14, TRANK1, TRIM36, UNC119, ZBTB22, ZBTB39, ZBTB6, ZFAND3, ZNF134, ZNF345, ZNF37BP, ZNF428, ZNF493, ZNF528, ZNF74

Gene list: omeprazole-2467
